# ATF6

Organism: Homo sapiens
Source: Harmonizome dataset CM4AI KOLF21J CRISPRi Gene Perturbation Atlas
Set type: gene perturbation
Association: gene-gene perturbation associations by differential expression of gene A following perturbation of gene B
Measurement: gene expression by RNA-seq

activating transcription factor 6. This gene encodes a transcription factor that activates target genes for the unfolded protein response (UPR) during endoplasmic reticulum (ER) stress. Although it is a transcription factor, this protein is unusual in that it is synthesized as a transmembrane protein that is embedded in the ER. It functions as an ER stress sensor/transducer, and following ER stress-induced proteolysis, it functions as a nuclear transcription factor via a cis-acting ER stress response element (ERSE) that is present in the promoters of genes encoding ER chaperones. This protein has been identified as a survival factor for quiescent but not proliferative squamous carcinoma cells. There have been conflicting reports about the association of polymorphisms in this gene with diabetes in different populations, but another polymorphism has been associated with increased plasma cholesterol levels. This gene is also thought to be a potential therapeutic target for cystic fibrosis. [provided by RefSeq, Aug 2011] (NCBI Entrez Gene Database, 22926)

Increased expression (281):
RASL10A, LMO1, OR2J3, PTH2, PAX2, LYVE1, NPSR1, FETUB, SIGLEC7, COL8A2, OLFM4, ADH1A, OPRL1, LARS2, SKOR2, DUSP10, SLC5A2, SCN2B, IGFL4, CD19, SPINK4, SLC16A11, TXNDC2, TNFRSF6B, GRXCR2,
RIMBP2, AZGP1, LIX1L, SSTR5, C19orf38, LYNX1, MYL4, SLC10A6, NR4A1, ARSH, FGF4, IL23R, BTBD16, SNAI2, MEIG1, ISLR2, DBH, GALNT5, PTGS1, MPL, TRPC5OS, TRIM77, SLC39A5, SPRR1B, OTUD6A,
SFTPB, NOTUM, PCDH8, TTLL2, MEIKIN, LGI1, OR5V1, SPINK14, IL17D, MYBPHL, CATSPERH, FKBP6, CCER2, ALX4, CXCL13, SPI1, RD3, ACSL5, ACSL6, RAB3B, DOK2, OR52E5, LY6H, LINGO4, IRAG2,
SQOR, CIROZ, SMIM47, NICOL1, H3-7, GARIN1A, WDR97, CFAP119, MATCAP2, LBHD2, MYOCOS, FYB1, GPAT3, GCSAM, DYNLRB2, PRDM7, LIX1, OR8D4, DAO, TUBA3D, RHOXF2, HHEX, FPR3, FPR2, FAM153A,
ANGPT4, PDILT, CFHR4, NPIPB9, SIM2, OR11A1, ATP6V1G1, GDF9, OOSP1, EXOC3L1, NPFF, KLRF1, SLC9A2, RUNX3, RNF113B, SH3TC2, AWAT2, NHLRC4, UPK3A, TCF21, CXCR2, TBC1D19, GOLGA6A, LAIR1, AHCTF1,
APOC2, HSD17B2, MAB21L2, EMP1, COX7B2, VWA3B, KLHL1, SYNE3, EFCAB3, CEACAM16, OR3A1, TBPL2, IL40, MBOAT4, APOD, PCDHGB2, EBF2, DENND4A, CERS3, CSTA, TEX19, PCDH17, GRIN3A, TRIM7, LGALS12,
DKK1, WNT2, DRC7, SYT5, PPP3CC, NPM2, CCDC170, DLEC1, LRRC24, LYPD5, RGS8, IBSP, SLC22A24, LRRK2, KLK7, TMEM132E, CHIT1, ITGA10, ABCB4, ART1, LY96, TPPP3, FCRLB, SIDT1, GCM1,
ANXA1, TAS2R43, CARNS1, ZPLD1, GREM1, ADRA1B, LRRC38, OTP, RTN4RL1, PPY, CD86, OR14A16, APOL6, CETP, TMPRSS13, TMEM86A, PRRX1, STMND1, TMIGD2, FZD1, MAPK15, ACSM4, IL33, CDCP2, SLFN12L,
POTEI, PDCD1, ANXA8, TBC1D28, MMP12, ANGPTL5, C2orf15, STX1B, RARRES2, HNRNPLL, ERGIC2, HLA-DMB, RAD54B, ETS2, COQ2, ST6GAL2, PSAT1, HDAC5, MUC20, HSPA1L, LOC112694756, HCRTR1, BRINP2, MCM10, ZNF860,
ARHGAP35, NAGA, NFATC4, GAREM1, RHEB, ZNF510, ALG3, OXR1, SERPINH1, DGKA, BDH2, NRF1, SDHC, OGDH, GSK3A, INHBE, C19orf12, AJUBA, CRLS1, RPAIN, PCCA, BCAT1, MCL1, PIGS, SLC11A2,
AP5Z1, ADK, RNF128, RHEBL1, TMEM106A, COPG1, LIN28A, PTDSS1, RTEL1, VSNL1, CLP1, AGK, TRAPPC6B, NADK, RNF5, MTUS1, CACYBP, CXCL1, MGLL, CCND2, ZC3H4, CDC37, MRPS31, EXOC8, ZNF585A,
SARNP, MAFF, HENMT1, HNRNPA0, LCA5, PPFIBP2

Decreased expression (139):
- CDC50A (cell division cycle 50 P4-ATPase accessory subunit A)
- CCDC97 (coiled-coil domain containing 97)
- VBP1 (VHL binding protein 1)
- PIGO (phosphatidylinositol glycan anchor biosynthesis class O)
- PARP14 (poly(ADP-ribose) polymerase family member 14)
- CCDC81 (coiled-coil domain containing 81)
- RNASE4 (ribonuclease A family member 4)
- SCN11A (sodium voltage-gated channel alpha subunit 11)
- PPP1R15B (protein phosphatase 1 regulatory subunit 15B)
- ETV1 (ETS variant transcription factor 1)
- TGFBR2 (transforming growth factor beta receptor 2)
- ZBTB9 (zinc finger and BTB domain containing 9)
- HSBP1L1 (heat shock factor binding protein 1 like 1)
- ADAMTS7 (ADAM metallopeptidase with thrombospondin type 1 motif 7)
- SYBU (syntabulin)
- FAM111A (FAM111 trypsin like peptidase A)
- OPLAH (5-oxoprolinase, ATP-hydrolysing)
- UBTD1 (ubiquitin domain containing 1)
- C1orf202 (chromosome 1 open reading frame 202)
- H2BC26 (H2B clustered histone 26)
- TMEM255B (transmembrane protein 255B)
- CTDSP1 (CTD small phosphatase 1)
- SHISAL1 (shisa like 1)
- GRAMD2A (GRAM domain containing 2A)
- USP43 (ubiquitin specific peptidase 43)
- MASP2 (MBL associated serine protease 2)
- ANKRD44 (ankyrin repeat domain 44)
- KCNE5 (potassium voltage-gated channel subfamily E regulatory subunit 5)
- COL9A2 (collagen type IX alpha 2 chain)
- MTMR11 (myotubularin related protein 11)
- SPOCD1 (SPOC domain containing 1)
- TMEM248 (transmembrane protein 248)
- DMTF1 (cyclin D binding myb like transcription factor 1)
- IL3RA (interleukin 3 receptor subunit alpha)
- CACNA1I (calcium voltage-gated channel subunit alpha1 I)
- SPMIP3 (sperm microtubule inner protein 3)
- FYB2 (FYN binding protein 2)
- NR2F6 (nuclear receptor subfamily 2 group F member 6)
- TSPAN8 (tetraspanin 8)
- EVPL (envoplakin)
- LCN15 (lipocalin 15)
- TCEAL3 (transcription elongation factor A like 3)
- RSPH1 (radial spoke head component 1)
- CHL1 (cell adhesion molecule L1 like)
- FLACC1 (flagellum associated containing coiled-coil domains 1)
- TLE2 (TLE family member 2, transcriptional corepressor)
- TMPRSS11F (transmembrane serine protease 11F)
- SLC5A8 (solute carrier family 5 member 8)
- HBA1 (hemoglobin subunit alpha 1)
- ICAM1 (intercellular adhesion molecule 1)
- DCLK3 (doublecortin like kinase 3)
- RTBDN (retbindin)
- AKR7A3 (aldo-keto reductase family 7 member A3)
- ABCA10 (ATP binding cassette subfamily A member 10)
- CYP2C18 (cytochrome P450 family 2 subfamily C member 18)
- RAD51AP2 (RAD51 associated protein 2)
- LOXHD1 (lipoxygenase homology PLAT domains 1)
- C11orf65 (chromosome 11 open reading frame 65)
- SLA2 (Src like adaptor 2)
- NACAD (NAC alpha domain containing)
- GOLGA8H (golgin A8 family member H)
- DAB1 (DAB adaptor protein 1)
- UPK1A (uroplakin 1A)
- B4GALT4 (beta-1,4-galactosyltransferase 4)
- GMEB2 (glucocorticoid modulatory element binding protein 2)
- SLC35H1 (solute carrier family 35 member H1)
- TCEA2 (transcription elongation factor A2)
- IFITM3 (interferon induced transmembrane protein 3)
- GALNTL6 (polypeptide N-acetylgalactosaminyltransferase like 6)
- CFAP57 (cilia and flagella associated protein 57)
- XYLT2 (xylosyltransferase 2)
- SYTL1 (synaptotagmin like 1)
- CCDC63 (coiled-coil domain containing 63)
- EMILIN3 (elastin microfibril interfacer 3)
- HCN3 (hyperpolarization activated cyclic nucleotide gated potassium channel 3)
- RP1L1 (RP1 like 1)
- TMSB15A (thymosin beta 15A)
- SLC25A21 (solute carrier family 25 member 21)
- C1QTNF4 (C1q and TNF related 4)
- MT1F (metallothionein 1F)
- DACT1 (dishevelled binding antagonist of beta catenin 1)
- VEGFC (vascular endothelial growth factor C)
- AGPAT4 (1-acylglycerol-3-phosphate O-acyltransferase 4)
- NHLRC2 (NHL repeat containing 2)
- CDIP1 (cell death inducing p53 target 1)
- ADAMTS19 (ADAM metallopeptidase with thrombospondin type 1 motif 19)
- TPCN1 (two pore segment channel 1)
- WDR18 (WD repeat domain 18)
- ATP6V0B (ATPase H+ transporting V0 subunit b)
- DIXDC1 (DIX domain containing 1)
- TXN2 (thioredoxin 2)
- PRH1-TAS2R14 (PRH1-TAS2R14 readthrough)
- MYD88 (MYD88 innate immune signal transduction adaptor)
- GALT (galactose-1-phosphate uridylyltransferase)
- SPMIP4 (sperm microtubule inner protein 4)
- GCLC (glutamate-cysteine ligase catalytic subunit)
- FADS2 (fatty acid desaturase 2)
- GNG2 (G protein subunit gamma 2)
- BEX2 (brain expressed X-linked 2)
- CTBP1 (C-terminal binding protein 1)
- SULT1C2 (sulfotransferase family 1C member 2)
- MCUR1 (mitochondrial calcium uniporter regulator 1)
- HELZ2 (helicase with zinc finger 2)
- ZNF277 (zinc finger protein 277)
- UTP23 (UTP23 small subunit processome component)
- CD46 (CD46 molecule)
- SACK1H (scaffolding CK1 anchoring protein H)
- ZNF568 (zinc finger protein 568)
- ANKRD33B (ankyrin repeat domain 33B)
- TRIR (telomerase RNA component interacting RNase)
- CRCP (CGRP receptor component)
- FMO1 (flavin containing dimethylaniline monoxygenase 1)
- ELFN1 (extracellular leucine rich repeat and fibronectin type III domain containing 1)
- SIPA1 (signal-induced proliferation-associated 1)
- UQCC3 (ubiquinol-cytochrome c reductase complex assembly factor 3)
- PICALM (phosphatidylinositol binding clathrin assembly protein)
- GINS2 (GINS complex subunit 2)
- HPSE (heparanase)
- RFWD3 (ring finger and WD repeat domain 3)
- ELK1 (ETS transcription factor ELK1)
- SOX10 (SRY-box transcription factor 10)
- NAP1L5 (nucleosome assembly protein 1 like 5)
- DCHS2 (dachsous cadherin-related 2)
- TRMT1 (tRNA methyltransferase 1)
- LPAR3 (lysophosphatidic acid receptor 3)
- PIK3R1 (phosphoinositide-3-kinase regulatory subunit 1)
- LIPG (lipase G, endothelial type)
- UBXN6 (UBX domain protein 6)
- GDI2 (GDP dissociation inhibitor 2)
- C5orf24 (chromosome 5 open reading frame 24)
- PABPN1 (poly(A) binding protein nuclear 1)
- ORMDL3 (ORMDL sphingolipid biosynthesis regulator 3)
- ZNF385A (zinc finger protein 385A)
- ARF3 (ARF GTPase 3)
- FOS (Fos proto-oncogene, AP-1 transcription factor subunit)
- UBE2S (ubiquitin conjugating enzyme E2 S)
- MAST2 (microtubule associated serine/threonine kinase 2)
- MAK16 (MAK16 homolog)
- CREB3 (cAMP responsive element binding protein 3)
